Gene list: BRD-K05975035
Species: Homo sapiens
Database: Harmonizome dataset LINCS L1000 CMAP Chemical Perturbation Consensus Signatures
Set type: small molecule perturbation
Association: gene-small molecule associations by differential expression of gene following small molecule perturbation
Measurement: gene expression by L1000 assay

Increased expression (237):
PER2, PLTP, CELA2B, LRP4, RNF13, DUSP22, BPHL, IFT74, VPS50, FKBP14, TNFAIP6, CIDEC, ZFHX2, ZBTB16, TRIT1, FBLN2, HOXC5, MANF, PLCH2, FAM162A, RPS27, RPL30, MT1M, BMERB1, RBMX2,
CUZD1, RPS13, PNLIPRP1, BAZ1B, SLC10A3, INTS3, DPT, TRMT9B, PCOLCE2, NALF1, TREML2, PNLIPRP2, UBE2L6, SNAP29, ZNF778, SLA, RPS29, PLCXD1, NAP1L3, CELP, EBLN2, BCL2L11, ANXA11, LILRB5, NAB2,
DSC2, TUT7, ACACB, PHKG2, IDS, LALBA, ST18, MRPL52, RPL9, ZNF430, GYPE, RPS15, TRNAU1AP, GUCA1A, MORN1, CEBPE, SNCAIP, COCH, KLF3-AS1, IL3RA, FAM186A, COQ3, TMEM151B, MON1B, UFD1,
IL4R, EGR1, CKMT2, CPA1, NPTXR, ADRA2A, PARD6A, IMPG1, NUDT9, PLA2G2D, DECR1, HECTD4, RFX3, PTPRCAP, BID, RHD, DSG2, RPS21, HIC2, TIAM2, RPL39, CRYBB1, LRP8, DNAJC8, MUC2,
SOX2, GALNT12, CD28, PLA2G2A, CLIC2, DPP8, CLN8, MATN2, MXD4, LPGAT1, COL4A4, SLC2A6, ARHGAP4, CBFA2T3, TRIM27, PSME3IP1, IGF1, ABHD18, TNPO2, PDE9A, PIP4K2C, ATF7IP2, NBR2, ADA, CDH22,
CMA1, BEX3, MYO7B, PDCL, MARCHF2, CRYBG3, NT5C2, RIMS3, ZNF224, HGFAC, COL4A5, ST20, NFE2, IL21R, TGFB3, HOXD11, RPS7, SLC2A1, MAFG, FADS1, PRKCB, EFNB3, USB1, ITM2A, SIK2,
NDST2, APOBEC3F, TTLL5, KAT6A, CNOT2, XIAP, GREB1, ZNF804A, IFT27, MPHOSPH8, SLC36A1, NSUN6, GCA, PDPN, RPLP0, USP20, GCG, RPS14, AGGF1, CSNK1E, CCDC71, HADHA, NUP93, VPS35, TFDP2,
RPS9, BEND5, AKIRIN1, YJU2B, RPL23A, MFSD11, DLGAP1, ATP5F1A, CTSA, PRDX6, GALNT1, STRADA, UPK1A, PLIN1, DNASE1, DYNC2LI1, CDO1, GNMT, TRO, CA4, PI4KB, ZNF271P, ROBO3, LARGE1, CA3,
PPP1R1A, CCDC144A, TSPAN31, REM1, SOBP, MMP9, VRTN, RPL41, ALDH1A2, DENND5B, PI4K2A, BTBD1, GARRE1, TNFSF14, USP11, KCNB2, LEP, CFD, NEUROD2, RAB40A, RPL28, RING1, SPATA7, CRHR1, TNFAIP8,
MAP9, FH, DDX43, PWP1, CDC42EP2, TLR6, FKBP6, COQ8A, TNN, AQP7, BUD23, INS

Decreased expression (245):
DDX18, GADD45B, PARVA, UBA5, HLA-DRB6, EPHB4, CTNNAL1, UFM1, MSN, LRRC8D, CACNA2D2, ITGB1, MSL2, PDS5A, SH3BP4, PTPRK, CDK6, PAM, ANXA2, COL4A1, CBFB, GNG12, GM2A, THAP9-AS1, PUM2,
VIM, TRIP6, EXT1, HLA-F-AS1, SH2D4A, HLA-DQB2, HSPA9, INCENP, SAC3D1, LRRC59, HBS1L, NUDT15, ITPRID2, DDX60, CHCHD7, RANBP2, PLAG1, ENG, DDAH1, SUPT20H, HRAS, GPX1, RPL13P5, PPP2CA, RABEP1,
ABLIM3, ANAPC1, ANXA2P2, RAP2C, CNOT6, BMPR2, ATF6B, PIP, H2BC5, PANX1, PLK2, IFITM2, PPP2R3A, WNT16, SPTBN5, GTF2F2, CYP2J2, PPM1F, ARSJ, BHMT, TECTA, AFF4, PTPN12, EDF1, XYLT1,
SLC16A2, ZC3H7A, IFITM3, TBC1D29P, SENP6, SPRY4, CCNK, FOXI1, MET, PARD3, FUBP3, FBXW10B, ALDH3B2, ABCC8, PLS3, FGF4, NMT2, MED4, UBXN4, PTPRG, CD81, GSK3A, EEA1, CCDC7, ARHGEF12,
CDH13, LSM12, SMC3, AGPAT5, DDX3X, LRPPRC, EFR3A, COPS7B, GALNT7, ATG10, KCNQ1, ARHGAP29, ZNF280B, FBXW11, ANP32E, PLG, TMOD3, CPAP, ARIH2, PAX1, TSPAN32, NARS2, C2CD3, APAF1, GLE1,
DDX41, EPB41, ESRRA, MCAM, SUN1, SAE1, GADD45A, APLP2, WWC1, DAP, RGR, SCNN1G, OGFRL1, TCEA1, FGFR2, DR1, PRELID3B, DUSP4, CXCL9, RAB11A, GNA14, PVR, SCN8A, NAV2, COTL1,
HPD, REEP5, SLC2A4RG, SAMHD1, ZBTB24, RNPEP, RNF10, ARHGEF10, GRIA2, ACVRL1, MYO1B, TRAPPC12, SLC45A2, CIT, DDX39A, GHRH, FAM86C1P, MIS18BP1, PPIP5K2, SDC1, ATM, KDM3B, AZGP1, ARHGEF5, SERPINB7,
GOLGA5, ZPR1, LPP, H1-4, SSB, FMO3, AP1M2, SLC5A5, TRIO, EIF3M, PPP3CC, GNG3, CELSR3, FANCL, CYP2E1, CRIM1, URI1, CD47, TNFRSF10B, MICAL1, KANK1, MAS1, PSG5, ENTR1, SLC25A15,
RSAD1, HNRNPH1, CDKL5, PEA15, WDR74, ARMC9, RAB2A, SH2B3, IMMT, HLA-DPA1, METAP2, CELSR1, PPP4R3A, CTNND1, TMEM51, SCTR, FOXN2, NPAS2, KAT7, DOCK9, GART, RANBP17, ITGA6, LPO, P2RX7,
EDA2R, BMPR1B, POLRMT, XPO1, ASB13, MRPL23, COX8A, LINC01278, SLC6A13, NAA15, ABCA3, KCNJ10, PYCARD, PRPF4, ZNF22, CNGB3, FAT1, SQSTM1, ITPR2, F12
